Gene list: CPC006 A673 6H-BRD-K59962020-10.0
Species: Homo sapiens
Database: Enrichr library LINCS L1000 Chem Pert
Set type: genes differentially expressed after treatment with a drug or compound
Resource: https://clue.io/

Up-regulated or higher (54):
- LSM14A (LSM14A mRNA processing body assembly factor)
- ATP2B2 (ATPase plasma membrane Ca2+ transporting 2)
- ASPN (asporin)
- JAK3 (Janus kinase 3)
- AOX1 (aldehyde oxidase 1)
- ACO2 (aconitase 2)
- AMPH (amphiphysin)
- CAPZA2 (capping actin protein of muscle Z-line subunit alpha 2)
- ASB4 (ankyrin repeat and SOCS box containing 4)
- IFNA2 (interferon alpha 2)
- HRH3 (histamine receptor H3)
- REX1BD (required for excision 1-B domain containing)
- SLC27A3 (solute carrier family 27 member 3)
- COL10A1 (collagen type X alpha 1 chain)
- BCLAF1 (BCL2 associated transcription factor 1)
- ATP5MG (ATP synthase membrane subunit g)
- CREB3L1 (cAMP responsive element binding protein 3 like 1)
- RNASEH2A (ribonuclease H2 subunit A)
- EIF1AX (eukaryotic translation initiation factor 1A X-linked)
- SPPL2B (signal peptide peptidase like 2B)
- CHRNA4 (cholinergic receptor nicotinic alpha 4 subunit)
- ASGR2 (asialoglycoprotein receptor 2)
- ABCC3 (ATP binding cassette subfamily C member 3)
- ERBB3 (erb-b2 receptor tyrosine kinase 3)
- ITSN1 (intersectin 1)
- CTF1 (cardiotrophin 1)
- ANK1 (ankyrin 1)
- DNAI2 (dynein axonemal intermediate chain 2)
- EML4 (EMAP like 4)
- SLC30A10 (solute carrier family 30 member 10)
- ABI2 (abl interactor 2)
- ZXDC (ZXD family zinc finger C)
- FEZ2 (fasciculation and elongation protein zeta 2)
- EID1 (EP300 interacting inhibitor of differentiation 1)
- IL16 (interleukin 16)
- DSP (desmoplakin)
- FLJ42627 (uncharacterized LOC645644)
- EPAS1 (endothelial PAS domain protein 1)
- PIGB (phosphatidylinositol glycan anchor biosynthesis class B)
- PLSCR4 (phospholipid scramblase 4)
- ADRA1A (adrenoceptor alpha 1A)
- ETAA1 (ETAA1 activator of ATR kinase)
- TADA3 (transcriptional adaptor 3)
- IL17RC (interleukin 17 receptor C)
- BBS4 (Bardet-Biedl syndrome 4)
- CD4 (CD4 molecule)
- IFT81 (intraflagellar transport 81)
- AASS (aminoadipate-semialdehyde synthase)
- PLXDC1 (plexin domain containing 1)
- MOCS2 (molybdenum cofactor synthesis 2)
- ATG9A (autophagy related 9A)
- CA3 (carbonic anhydrase 3)
- EFCAB11 (EF-hand calcium binding domain 11)
- CD47 (CD47 molecule)

Down-regulated or lower (56):
ASS1 KRAS DHRS2 GRK6 YIPF1 PTPRF DECR2 DLEC1 KCTD14 CDKN2A ARL2BP ATP6V0A1 DRAP1 TXNL4B AKR1C1 TERF2IP GUCY1B2 RAI14 ING1 IGFBP2 ZNF862 ZNF83 INF2 LHFPL6 REEP4
GUCY1B1 KIR3DX1 NR0B1 FHL2 CA5BP1 PIN1P1 ANO10 VIPAS39 BEX4 SRCAP ILK PKP3 ZMIZ1 MYCBP2 ZNF821 UBE3C AFF1 CYSLTR2 IGFBP1 PIGF ATP2B1 ATG12 KIF17 RPIA NIPSNAP1
TPM1 ALDH7A1 TCF12 GLP2R GNA15 FBXW4P1
